# γ-Oryzanol_NCI-H23

Organism: Homo sapiens
Source: Harmonizome dataset Tahoe Therapeutics Tahoe 100M Perturbation Atlas
Set type: drug perturbation
Association: gene-drug perturbation associations by differential expression of gene following drug perturbation
Measurement: gene expression by RNA-seq

γ-Oryzanol perturbation in NCI-H23 cell line (Tahoe Therapeutics)

Increased expression (100):
- TXNRD1 (thioredoxin reductase 1)
- PABPC1 (poly(A) binding protein cytoplasmic 1)
- KPNA4 (karyopherin subunit alpha 4)
- GRAMD1B (GRAM domain containing 1B)
- ANO6 (anoctamin 6)
- NFAT5 (nuclear factor of activated T cells 5)
- RTN4 (reticulon 4)
- KDM2A (lysine demethylase 2A)
- CCNL1 (cyclin L1)
- TFPI2 (tissue factor pathway inhibitor 2)
- TOP2A (DNA topoisomerase II alpha)
- EEF2 (eukaryotic translation elongation factor 2)
- COPA (coat protein complex I subunit alpha)
- XPO1 (exportin 1)
- RAD51B (RAD51 paralog B)
- JMJD1C (jumonji domain containing 1C)
- HIVEP2 (HIVEP zinc finger 2)
- GPHN (gephyrin)
- SYNE2 (spectrin repeat containing nuclear envelope protein 2)
- TRIO (trio Rho guanine nucleotide exchange factor)
- NF1 (neurofibromin 1)
- SMURF2 (SMAD specific E3 ubiquitin protein ligase 2)
- EXOC6B (exocyst complex component 6B)
- GATAD2B (GATA zinc finger domain containing 2B)
- SLC2A3 (solute carrier family 2 member 3)
- CTTNBP2NL (CTTNBP2 N-terminal like)
- SFPQ (splicing factor proline and glutamine rich)
- CSNK1A1 (casein kinase 1 alpha 1)
- BIRC6 (baculoviral IAP repeat containing 6)
- ERRFI1 (ERBB receptor feedback inhibitor 1)
- TBC1D5 (TBC1 domain family member 5)
- PPP2R5E (protein phosphatase 2 regulatory subunit B'epsilon)
- AKAP9 (A-kinase anchoring protein 9)
- KLF7 (KLF transcription factor 7)
- MMP12 (matrix metallopeptidase 12)
- DST (dystonin)
- SINHCAF (SIN3-HDAC complex associated factor)
- ERBIN (erbb2 interacting protein)
- ZFAND3 (zinc finger AN1-type containing 3)
- ZMYM2 (zinc finger MYM-type containing 2)
- RICTOR (RPTOR independent companion of MTOR complex 2)
- MARCHF4 (membrane associated ring-CH-type finger 4)
- PHLDA1 (pleckstrin homology like domain family A member 1)
- USP34 (ubiquitin specific peptidase 34)
- IGF2BP3 (insulin like growth factor 2 mRNA binding protein 3)
- MNAT1 (MNAT1 component of CDK activating kinase)
- ELL2 (elongation factor for RNA polymerase II 2)
- ASH1L (ASH1 like histone lysine methyltransferase)
- RUSC2 (RUN and SH3 domain containing 2)
- STAT1 (signal transducer and activator of transcription 1)
- MSN (moesin)
- TPM3 (tropomyosin 3)
- MKI67 (marker of proliferation Ki-67)
- SLC38A2 (solute carrier family 38 member 2)
- CAPZA1 (capping actin protein of muscle Z-line subunit alpha 1)
- ANKRD12 (ankyrin repeat domain 12)
- OGT (O-linked N-acetylglucosamine (GlcNAc) transferase)
- CLTC (clathrin heavy chain)
- HERC4 (HECT and RLD domain containing E3 ubiquitin protein ligase 4)
- AFF4 (ALF transcription elongation factor 4)
- TAOK1 (TAO kinase 1)
- RASAL2 (RAS protein activator like 2)
- SRGAP1 (SLIT-ROBO Rho GTPase activating protein 1)
- NIPBL (NIPBL cohesin loading factor)
- LATS2 (large tumor suppressor kinase 2)
- ANKRD36 (ankyrin repeat domain 36)
- FAF1 (Fas associated factor 1)
- AKT3 (AKT serine/threonine kinase 3)
- BBX (BBX high mobility group box domain containing)
- SETD5 (SET domain containing 5)
- PCBP2 (poly(rC) binding protein 2)
- VMP1 (vacuole membrane protein 1)
- MED13L (mediator complex subunit 13L)
- SIPA1L1 (signal induced proliferation associated 1 like 1)
- NABP1 (nucleic acid binding protein 1)
- RAB6A (RAB6A, member RAS oncogene family)
- WDPCP (WD repeat containing planar cell polarity effector)
- DOCK5 (dedicator of cytokinesis 5)
- PALS1 (protein associated with LIN7 1, MAGUK p55 family member)
- ARID2 (AT-rich interaction domain 2)
- CSDE1 (cold shock domain containing E1)
- BPTF (bromodomain PHD finger transcription factor)
- NOTCH2 (notch receptor 2)
- LUC7L2 (LUC7 like 2, pre-mRNA splicing factor)
- DARS1 (aspartyl-tRNA synthetase 1)
- SHC1 (SHC adaptor protein 1)
- R3HDM2 (R3H domain containing 2)
- PTK2 (protein tyrosine kinase 2)
- SND1 (staphylococcal nuclease and tudor domain containing 1)
- RNF38 (ring finger protein 38)
- PCM1 (pericentriolar material 1)
- ADAM10 (ADAM metallopeptidase domain 10)
- SERINC3 (serine incorporator 3)
- SCAF11 (SR-related CTD associated factor 11)
- YES1 (YES proto-oncogene 1, Src family tyrosine kinase)
- RANBP17 (RAN binding protein 17)
- CUL3 (cullin 3)
- FUT8 (fucosyltransferase 8)
- BCAS3 (BCAS3 microtubule associated cell migration factor)
- WNK1 (WNK lysine deficient protein kinase 1)

Decreased expression (100):
GAPDH, TMSB10, PTMA, HSPA5, HSP90B1, ITPR2, VIM, MCL1, RPL23, RPS8, RPL35A, RPL37A, RPLP1, RPL26, RPS21, TPT1, RPS12, ACTG1, RPS19, YWHAB, RPL37, RPS27A, IFI6, RPL34, RPS3,
YBX1, RYR3, RPS29, RPL12, RPS15, HLA-B, HMGA2, TPM2, RPS24, RPS27, PRELID2, S100A10, THSD4, RPL36, RPL38, CALR, NCOA7, RPLP2, FTL, FNDC3B, RPL31, WWOX, RPL19, GNAS, HSP90AA1,
RPS17, RPL11, PARP14, HSP90AB1, CAVIN1, EIF4A1, RPS20, NAP1L1, HNRNPA2B1, RPL8, PDE10A, IER3, RPL32, SCD, AKAP12, RPL35, RAB7A, RACK1, RPS4X, RPS6, RPL27, RPL28, RPL7A, RPS16, RPS2,
PRH1, NEK10, MARCKS, RIMS2, TRA2A, RPS23, RPS25, LRRFIP1, RPL9, STYK1, RPS10, AEBP2, PITPNC1, AHNAK, CSGALNACT1, PDLIM5, LRRC23, ARMH4, RPL5, STPG4, SEPTIN2, ATP5F1E, WNT2B, TEX14, CANX
